Screen: Synthetic lethality with LRP8-KO in HT-1080, LRP8-Knockout (LRP8-KO)
Species: Homo sapiens
Database: BioGRID ORCS
Description: A targeted CRISPRn screen was carried out in HT-1080 cells to identify genes generating synthetic lethality with LRP8 deficiency.
Cells: HT-1080 (Fibrosarcoma Cell Line)
Setup: Timecourse, 14 Days, LRP8-Knockout (LRP8-KO)
Phenotype: viability
Library: Superti-Furga Lab Human SLC KO Library (CRISPRn, knockout, Cas9)
Format: Pool, negative selection
Genes scored: 415
Analysis: MaGeckFlute
Hit criterion: Score.2 (FDR) < 0.05
Study: Alborzinia H (2023), PMID 37435859

Hits (3):
- SLC30A1 (solute carrier family 30 member 1): Log2FC -0.915
- SLC3A2 (solute carrier family 3 member 2): Log2FC -2.4
- SLC7A11 (solute carrier family 7 member 11): Log2FC -3.32
